# Ranolazine_NCI-H1573

Organism: Homo sapiens
Source: Harmonizome dataset Tahoe Therapeutics Tahoe 100M Perturbation Atlas
Set type: drug perturbation
Association: gene-drug perturbation associations by differential expression of gene following drug perturbation
Measurement: gene expression by RNA-seq

Ranolazine perturbation in NCI-H1573 cell line (Tahoe Therapeutics)

Increased expression (100):
GAPDH, MT2A, ELL2, AGO2, RPLP1, BIRC3, PHLDA1, RNF145, RPL35A, FHIP1A, PITPNC1, EIF1, RPLP0, SMURF1, SPAG9, TOP1, FTL, B3GNT5, RPS8, NPC1, NR4A2, RPL34, KCMF1, ABLIM1, ABTB2,
PDE4D, RPS6, CCNH, ANKRD12, RBPJ, ANKRD10, TMSB10, RPL11, RPS25, RPL30, RICTOR, PTGS2, USP9X, SEC61G, ROBO1, BTG1, RPL7, CPEB2, TSC22D2, RAP1B, RPL23, RPL37A, RPS21, LOC112694756, LRCH3,
DDX17, IRS2, RPL31, ATP13A3, KIAA1217, NSUN6, WDR45B, PGK1, FBXO11, RPL37, SYAP1, RPS27, TPT1, LRP1B, NFKB1, NAMPT, UBE2D3, MRPS6, TMEM165, ANKRD37, RAP2B, PNISR, NPTN, AKR1C1, POFUT4,
RPS19, RPS4X, BACE2, MCTP1, RAB7A, FNDC3A, RPS20, ESYT2, MYO1E, BMP6, RPS24, NGLY1, KYNU, WAC, RPS23, NABP1, ARL6IP1, NDUFV2, NFKBIA, RPS14, KLF7, DSCAM, ZBTB10, ZC3H15, GPATCH2L

Decreased expression (100):
- TXNRD1 (thioredoxin reductase 1)
- EGFR (epidermal growth factor receptor)
- ASPH (aspartate beta-hydroxylase)
- NDRG1 (N-myc downstream regulated 1)
- HSP90B1 (heat shock protein 90 beta family member 1)
- CES1 (carboxylesterase 1)
- ERO1A (endoplasmic reticulum oxidoreductase 1 alpha)
- LMO7 (LIM domain 7)
- THSD4 (thrombospondin type 1 domain containing 4)
- CAV1 (caveolin 1)
- YWHAZ (tyrosine 3-monooxygenase/tryptophan 5-monooxygenase activation protein zeta)
- HDLBP (high density lipoprotein binding protein)
- MAML3 (mastermind like transcriptional coactivator 3)
- LRBA (LPS responsive beige-like anchor protein)
- SCEL (sciellin)
- HYOU1 (hypoxia up-regulated 1)
- PKM (pyruvate kinase M1/2)
- ACTG1 (actin gamma 1)
- HSPA5 (heat shock protein family A (Hsp70) member 5)
- SLC7A11 (solute carrier family 7 member 11)
- CYP24A1 (cytochrome P450 family 24 subfamily A member 1)
- GOLGB1 (golgin B1)
- CANX (calnexin)
- IGFBP3 (insulin like growth factor binding protein 3)
- PATJ (PATJ crumbs cell polarity complex component)
- CAV2 (caveolin 2)
- P4HB (prolyl 4-hydroxylase subunit beta)
- ITGB1 (integrin subunit beta 1)
- MYOF (myoferlin)
- GCLC (glutamate-cysteine ligase catalytic subunit)
- ANKRD11 (ankyrin repeat domain 11)
- POTEF (POTE ankyrin domain family member F)
- EIF4G3 (eukaryotic translation initiation factor 4 gamma 3)
- RAPGEF2 (Rap guanine nucleotide exchange factor 2)
- CTNNA1 (catenin alpha 1)
- PLEC (plectin)
- CDCP1 (CUB domain containing protein 1)
- RIN2 (Ras and Rab interactor 2)
- CEACAM6 (CEA cell adhesion molecule 6)
- TPM3 (tropomyosin 3)
- ASH1L (ASH1 like histone lysine methyltransferase)
- PDIA3 (protein disulfide isomerase family A member 3)
- HUWE1 (HECT, UBA and WWE domain containing E3 ubiquitin protein ligase 1)
- MSN (moesin)
- DSPP (dentin sialophosphoprotein)
- EXT1 (exostosin glycosyltransferase 1)
- DNAJC3 (DnaJ heat shock protein family (Hsp40) member C3)
- ARCN1 (archain 1 coat protein complex I subunit delta)
- EZR (ezrin)
- FLNB (filamin B)
- RAB27B (RAB27B, member RAS oncogene family)
- VMP1 (vacuole membrane protein 1)
- RERE (arginine-glutamic acid dipeptide repeats)
- SUCO (SUN domain containing ossification factor)
- PDIA6 (protein disulfide isomerase family A member 6)
- FOXP1 (forkhead box P1)
- ANO6 (anoctamin 6)
- STC1 (stanniocalcin 1)
- ANKHD1 (ankyrin repeat and KH domain containing 1)
- MACF1 (microtubule actin crosslinking factor 1)
- BLZF1 (basic leucine zipper nuclear factor 1)
- ZMYND8 (zinc finger MYND-type containing 8)
- TAOK1 (TAO kinase 1)
- USP34 (ubiquitin specific peptidase 34)
- EIF4G2 (eukaryotic translation initiation factor 4 gamma 2)
- BRWD1 (bromodomain and WD repeat domain containing 1)
- SRGAP1 (SLIT-ROBO Rho GTPase activating protein 1)
- FTH1 (ferritin heavy chain 1)
- DYNC1H1 (dynein cytoplasmic 1 heavy chain 1)
- APP (amyloid beta precursor protein)
- GFPT1 (glutamine--fructose-6-phosphate transaminase 1)
- PTK2 (protein tyrosine kinase 2)
- H1-0 (H1.0 linker histone)
- KRT7 (keratin 7)
- FAT1 (FAT atypical cadherin 1)
- TBC1D5 (TBC1 domain family member 5)
- CUX1 (cut like homeobox 1)
- AFF1 (ALF transcription elongation factor 1)
- IGFBP5 (insulin like growth factor binding protein 5)
- LRP12 (LDL receptor related protein 12)
- BPTF (bromodomain PHD finger transcription factor)
- RPS2 (ribosomal protein S2)
- VPS13B (vacuolar protein sorting 13 homolog B)
- ARHGAP32 (Rho GTPase activating protein 32)
- CLTC (clathrin heavy chain)
- CCND1 (cyclin D1)
- PTPRM (protein tyrosine phosphatase receptor type M)
- BCL9L (BCL9 like)
- SEC24D (SEC24 homolog D, COPII component)
- P4HA1 (prolyl 4-hydroxylase subunit alpha 1)
- SDC1 (syndecan 1)
- HECTD1 (HECT domain E3 ubiquitin protein ligase 1)
- CBL (Cbl proto-oncogene)
- CMIP (c-Maf inducing protein)
- FRYL (FRY like transcription coactivator)
- TMF1 (TATA element modulatory factor 1)
- SMAD3 (SMAD family member 3)
- CDC42BPA (CDC42 binding protein kinase alpha)
- AKAP13 (A-kinase anchoring protein 13)
- EIF2AK2 (eukaryotic translation initiation factor 2 alpha kinase 2)
